Gene set: PPARD
Species: Homo sapiens
Database: Harmonizome dataset CM4AI KOLF21J CRISPRi Gene Perturbation Atlas
Description: peroxisome proliferator-activated receptor delta. This gene encodes a member of the peroxisome proliferator-activated receptor (PPAR) family. PPARs are nuclear hormone receptors that bind peroxisome proliferators and control the size and number of peroxisomes produced by cells. PPARs mediate a variety of biological processes, and may be involved in the development of several chronic diseases, including diabetes, obesity, atherosclerosis, and cancer. This protein is a potent inhibitor of ligand-induced transcription activity of PPAR alpha and PPAR gamma. It may function as an integrator of transcription repression and nuclear receptor signaling. The expression of this gene is found to be elevated in colorectal cancer cells. The elevated expression can be repressed by adenomatosis polyposis coli (APC), a tumor suppressor protein related to APC/beta-catenin signaling pathway. Knockout studies in mice suggested the role of this protein in myelination of the corpus callosum, lipid metabolism, and epidermal cell proliferation. Alternate splicing results in multiple transcript variants. [provided by RefSeq, Jan 2010] (NCBI Entrez Gene Database, 5467)
Set type: gene perturbation
Association: gene-gene perturbation associations by differential expression of gene A following perturbation of gene B
Measurement: gene expression by RNA-seq

Increased expression (201):
SECTM1, MYBPC3, CLEC19A, CYP4A11, PDZD9, DUSP10, CCL5, KCNJ1, PAX3, GPR55, NPAP1, LAX1, CD300LG, PRKAG3, ZNF99, HBA2, SLC22A10, ABCC9, INHBC, P3H3, PAX7, LYVE1, LILRB4, SPP2, OR7A17,
C8orf74, CCDC38, LONRF3, S100A1, GNRH1, C1GALT1C1L, MS4A15, TDRD6, RPL3L, BATF, RSPO3, MUSK, GIMAP2, ALPK2, SFTPB, TNFRSF9, PCDH8, TREML1, CIMIP2B, ST6GALNAC5, ACER1, OTOR, NEURL3, ASB4, TTR,
DOK7, ZNF705G, YIPF7, ZNF726, ALPG, CIMIP2C, LY6L, ACP4, H2AC1, GARIN5B, CCDC198, GUCY1A1, TMEM271, ABCA9, GATA4, NPIPB8, MSX2, RAB36, CATSPERD, SLPI, IL31RA, HPR, TUBA3E, PCDHB13, LRIT3,
DNASE2B, PDE1B, SAMD11, PGLYRP2, GJD2, SLC9A2, RUNX3, RNF113B, UBL4B, MIP, PRB2, C2orf66, WFDC9, SUN3, HAVCR1, NUTM2A, PSORS1C1, CARNS1, POTEE, SLC6A13, UBQLNL, ASAH2, SNTN, TREH, PSKH2,
URAD, TMPRSS12, ANKRD61, KAZALD1, GPR12, EFCAB3, CST1, RGS11, APLNR, KCNK3, MAGEA2B, ENDOU, MORC1, CYP46A1, FCN1, MAGEB17, FOSB, KLF4, PRSS55, TMPRSS13, TEX38, SLCO1C1, LY9, RGS4, STK31,
ACY3, C2orf78, GYS2, LMX1A, HLA-DPA1, TSHZ1, LGALS2, C22orf31, PRDM12, FAM216B, CFP, NCCRP1, ANXA2R, ZC2HC1B, ADRA1B, SDSL, PPP1R3G, MMP13, SCTR, DEFB134, AOC1, IL1B, CWH43, FAM135B, ICAM4,
OR6B1, CD177, SPATA2, XPNPEP3, NPSR1, BKGD, DKK1, ACSBG2, PBLD, TMEM236, DR1, RBM18, GJC1, RRAGC, INAVA, BAG4, RAD18, HADH, SMIM31, OTUD6B, XRN2, ACAP2, FOXO4, SLC20A2, MVB12B,
CAPN11, CELA2A, RHOF, BCL2L10, CFAP54, ATP2A2, TMEM183A, PRTFDC1, PDHX, GPR107, VPS41, ULK2, KCNH8, ERCC8, DDX10, SPDL1, SEPTIN2, TAX1BP1, CCSER1, HFM1, SPATA2L, ARSG, TEX261, UTP25, SOX5,
SMC2

Decreased expression (99):
TLL1, CSRP1, DHDH, TNFRSF19, ZSWIM3, CHRNA10, APOBEC3G, EIF2A, BGN, NKPD1, GABRG1, KRT222, LRRC38, DPRX, ZBTB42, KLLN, BHLHE40, THSD1, SLC16A6, ITGAL, SPATS1, PPP1R27, GIPC3, ZNF441, TF,
TTC16, PCDH12, COXFA4L3, LMOD3, IFIT2, F2RL2, KLHL34, TRAF3IP3, COPB1, MAN2A2, KCNJ11, ACOT12, EFEMP2, GLUD1, PPM1M, TIMMDC1, B3GALT4, SPICP3, ALDH6A1, CLIC1, EBF1, NETO2, ASB1, MXD3, IMP3,
TXNDC9, PLCB4, BST2, CELF5, STAT5A, SCN2A, KCNAB3, TTLL12, ZNF660, PTPN22, DEGS2, DYNLRB1, EGLN1, LRFN2, LAMB2, TMEM167B, ADAP1, SLC25A10, XK, AKR7A2, ALX1, KIF9, ZNF850, GSTO1, C6orf163,
CRYGB, SULT1A3, ECT2L, FBP2, KLF5, EGFL6, TUBA8, SACK1G, SNX24, CSNK1G1, PGAM1, POLI, ATG4D, MAP2K3, TEAD4, PTRHD1, EMC6, ZNF302, ZFAND5, MTMR10, NUDT16L1, TBC1D17, GHRHR, CYGB
